# CPC016 HEPG2 6H-teniposide-10.0

Organism: Homo sapiens
Source: Enrichr library LINCS L1000 Chem Pert
Set type: genes differentially expressed after treatment with a drug or compound
Resource: https://clue.io/

Up-regulated or higher (90):
AAGAB, ADAP1, ADCY9, ADH5, AEN, AP1M2, APMAP, ARSD, ASB4, ATG9A, ATP2B2, ATP2B3, BAX, C11orf58, CALM1, CCDC177, CCHCR1, CD163, CD24, CD80, CD84, CEP135, CHRNB3, CLEC4A, CLGN,
COL11A1, COPZ1, CREB3L1, CSNK1A1, DAP, DDB2, DDRGK1, DDX31, DGCR6L, DOCK6, EDNRA, ERBIN, FIS1, FN1, FOSL1, GAA, GDF10, GMDS, GNL3L, GRM1, GUF1, GZMK, HEBP1, HIGD1A, HLTF,
HRC, HSPA13, HSPH1, HTT, IFT122, IL12A, JMJD7, KATNA1, KCNJ12, KIF18B, LILRB3, LINC01587, LOXL1, MOG, MPC2, MTERF4, NOX4, NPRL3, NR0B1, NR0B2, NR1H2, NR4A1, NRCAM, NUPR1, OLFML2B,
OXSM, P2RY13, P4HTM, PHGDH, PNMA2, RASGRF1, RENBP, RNF39, RTN3, STAT3, TGM3, TMEM230, TP53, UBE2C, UBQLN2

Down-regulated or lower (82):
- AAK1 (AP2 associated kinase 1)
- ABCC6 (ATP binding cassette subfamily C member 6)
- ABCC8 (ATP binding cassette subfamily C member 8)
- ACHE (acetylcholinesterase (Yt blood group))
- ACRV1 (acrosomal vesicle protein 1)
- ACVR1B (activin A receptor type 1B)
- ADAMTS2 (ADAM metallopeptidase with thrombospondin type 1 motif 2)
- ADSS2 (adenylosuccinate synthase 2)
- AKR1A1 (aldo-keto reductase family 1 member A1)
- AKR7A3 (aldo-keto reductase family 7 member A3)
- ALDH18A1 (aldehyde dehydrogenase 18 family member A1)
- APEH (acylaminoacyl-peptide hydrolase)
- ARHGAP15 (Rho GTPase activating protein 15)
- ARHGAP35 (Rho GTPase activating protein 35)
- ARID3B (AT-rich interaction domain 3B)
- ATF4 (activating transcription factor 4)
- ATP6V0C (ATPase H+ transporting V0 subunit c)
- ATP6V1D (ATPase H+ transporting V1 subunit D)
- BEX4 (brain expressed X-linked 4)
- BNC2 (basonuclin zinc finger protein 2)
- C2CD2 (C2 calcium dependent domain containing 2)
- CACFD1 (calcium channel flower domain containing 1)
- CACNG4 (calcium voltage-gated channel auxiliary subunit gamma 4)
- CACNG5 (calcium voltage-gated channel auxiliary subunit gamma 5)
- CALB2 (calbindin 2)
- CALU (calumenin)
- CAMSAP1 (calmodulin regulated spectrin associated protein 1)
- CBFA2T2 (CBFA2/RUNX1 partner transcriptional co-repressor 2)
- CCDC6 (coiled-coil domain containing 6)
- CD47 (CD47 molecule)
- CDC42BPA (CDC42 binding protein kinase alpha)
- CDK1 (cyclin dependent kinase 1)
- CENPS (centromere protein S)
- CHD7 (chromodomain helicase DNA binding protein 7)
- CRHR2 (corticotropin releasing hormone receptor 2)
- CSTF2T (cleavage stimulation factor subunit 2 tau variant)
- CTRB2 (chymotrypsinogen B2)
- CYB5B (cytochrome b5 type B)
- DAXX (death domain associated protein)
- DBP (D-box binding PAR bZIP transcription factor)
- DEGS1 (delta 4-desaturase, sphingolipid 1)
- DHTKD1 (dehydrogenase E1 and transketolase domain containing 1)
- DLGAP5 (DLG associated protein 5)
- DNTTIP2 (deoxynucleotidyltransferase terminal interacting protein 2)
- DOP1A (DOP1 leucine zipper like protein A)
- EIF4B (eukaryotic translation initiation factor 4B)
- ELOVL5 (ELOVL fatty acid elongase 5)
- EPB41L1 (erythrocyte membrane protein band 4.1 like 1)
- FBLN1 (fibulin 1)
- FOXD2 (forkhead box D2)
- GFI1B (growth factor independent 1B transcriptional repressor)
- HADH (hydroxyacyl-CoA dehydrogenase)
- HROB (homologous recombination factor with OB-fold)
- IL4R (interleukin 4 receptor)
- ILK (integrin linked kinase)
- ISL1 (ISL LIM homeobox 1)
- KAT6A (lysine acetyltransferase 6A)
- KCNA6 (potassium voltage-gated channel subfamily A member 6)
- KCTD12 (potassium channel tetramerization domain containing 12)
- LAGE3 (L antigen family member 3)
- LSR (lipolysis stimulated lipoprotein receptor)
- MYL9 (myosin light chain 9)
- NALF2 (NALCN channel auxiliary factor 2)
- NPC1 (NPC intracellular cholesterol transporter 1)
- NRAS (NRAS proto-oncogene, GTPase)
- POU2F1 (POU class 2 homeobox 1)
- POU5F1P4 (POU class 5 homeobox 1 pseudogene 4)
- PRKCI (protein kinase C iota)
- PTPN13 (protein tyrosine phosphatase non-receptor type 13)
- PYY (peptide YY)
- RPN1 (ribophorin I)
- SATB1 (SATB homeobox 1)
- SMNDC1 (survival motor neuron domain containing 1)
- STAT5B (signal transducer and activator of transcription 5B)
- STX1A (syntaxin 1A)
- TEX10 (testis expressed 10)
- TOX4 (TOX high mobility group box family member 4)
- URI1 (URI1 prefoldin like chaperone)
- UTP25 (UTP25 small subunit processome component)
- ZC2HC1C (zinc finger C2HC-type containing 1C)
- ZNF821 (zinc finger protein 821)
- ZNF862 (zinc finger protein 862)
